Gene list: CPC020 HA1E 6H-BRD-K52522949-10.0
Species: Homo sapiens
Database: Enrichr library LINCS L1000 Chem Pert
Set type: genes differentially expressed after treatment with a drug or compound
Resource: https://clue.io/

Up-regulated or higher (149):
APOOL, AURKA, ITSN1, APAF1, C1orf35, DUSP1, ESRP2, C10orf95, ATXN10, XK, PROS1, BNIP3, MELK, ZNF821, ASS1, CD68, NOLC1, CCDC144A, PLXND1, ST6GAL1, CEACAM3, CD44, NFIB, KCNQ1, RETREG2,
HSPH1, CES2, DRP2, CPOX, IGHM, CNOT3, TEDC2, BPESC1, RAB11FIP2, ASAP3, EDNRA, GINS2, AKAP1, ERG28, RNH1, AZGP1, AMZ2, LHFPL6, ALG12, GOLGA1, BABAM2, NOTCH1, ARHGAP28, NRSN2, HAB1,
CYP1A2, MIF, CD164, IMP4, DDX52, CDK13, PAGR1, CMPK1, FKBP3, BCL7B, ADAMTS7, ARID1A, HOMER3, TRIM2, CCNA1, LEF1, C6orf62, MCOLN1, CDO1, KIF17, EIF2D, AHCYL2, ZNF816, CYP2R1, FRMPD1,
COPS7B, TMEM94, IRS1, PLS1, GADD45A, CLEC4A, BIN3-IT1, ETF1, BATF, CD8B, CFH, EBP, GNAI3, ZNF586, ADAMTS8, ZNF813, IL22RA1, CPNE6, C2CD2L, RASA1, NCK1, MTERF3, CDS2, CUL4B, DCTN5,
BAX, SRC, ACADL, ARG2, MLLT11, KAZN, FAM53B, FASTKD5, PRKCQ, APOE, CTBP2, DNAH3, FZD1, COL1A1, ESRRA, CCHCR1, TMEM97, C6orf120, DLEC1, CD58, FAM184A, ENPP1, TCF21, CA12, ANKRA2,
ALCAM, ACOX1, NRG1, ARPP19, ELK1, NAXD, ATP6V0E1, AQP4, DHRS12, CUL4A, KAZALD1, BMP10, APBA1, AKAP9, DSG2, ITGA10, NABP2, CPNE3, AGPAT1, COPS8, CTNNA1, PTPRCAP, NUDCD3, CACNA1D

Down-regulated or lower (108):
- AASDHPPT (aminoadipate-semialdehyde dehydrogenase-phosphopantetheinyl transferase)
- ABCB6 (ATP binding cassette subfamily B member 6 (LAN blood group))
- ACO1 (aconitase 1)
- ACTR2 (actin related protein 2)
- ACVR1 (activin A receptor type 1)
- ADM (adrenomedullin)
- AHNAK (AHNAK nucleoprotein)
- AIMP2 (aminoacyl tRNA synthetase complex interacting multifunctional protein 2)
- ALDH18A1 (aldehyde dehydrogenase 18 family member A1)
- ALX3 (ALX homeobox 3)
- ANKRD2 (ankyrin repeat domain 2)
- ANO10 (anoctamin 10)
- AOX1 (aldehyde oxidase 1)
- AP3D1 (adaptor related protein complex 3 subunit delta 1)
- APC2 (APC regulator of Wnt signaling pathway 2)
- ARHGAP28 (Rho GTPase activating protein 28)
- ARID5B (AT-rich interaction domain 5B)
- ARL3 (ARF like GTPase 3)
- ASMT (acetylserotonin O-methyltransferase)
- ATP11A (ATPase phospholipid transporting 11A)
- ATP6V0E1 (ATPase H+ transporting V0 subunit e1)
- ATP6V0E2 (ATPase H+ transporting V0 subunit e2)
- B3GALT1 (beta-1,3-galactosyltransferase 1)
- BAHCC1 (BAH domain and coiled-coil containing 1)
- BCR (BCR activator of RhoGEF and GTPase)
- BIN1 (bridging integrator 1)
- BMP4 (bone morphogenetic protein 4)
- BPHL (biphenyl hydrolase like)
- CACNG2 (calcium voltage-gated channel auxiliary subunit gamma 2)
- CALY (calcyon neuron specific vesicular protein)
- CAMSAP1 (calmodulin regulated spectrin associated protein 1)
- CASP3 (caspase 3)
- CBX3 (chromobox 3)
- CCDC81 (coiled-coil domain containing 81)
- CD52 (CD52 molecule)
- CNMD (chondromodulin)
- COA1 (cytochrome c oxidase assembly factor 1)
- CRHR2 (corticotropin releasing hormone receptor 2)
- CSPG5 (chondroitin sulfate proteoglycan 5)
- CTRL (chymotrypsin like)
- CYP2A7P1 (cytochrome P450 family 2 subfamily A member 7 pseudogene 1)
- DAXX (death domain associated protein)
- DDX3X (DEAD-box helicase 3 X-linked)
- DMAC2L (distal membrane arm assembly component 2 like)
- DNAH17 (dynein axonemal heavy chain 17)
- DTNA (dystrobrevin alpha)
- EIF3M (eukaryotic translation initiation factor 3 subunit M)
- EIF4G1 (eukaryotic translation initiation factor 4 gamma 1)
- ELK4 (ETS transcription factor ELK4)
- EPHA4 (EPH receptor A4)
- FAM222B (family with sequence similarity 222 member B)
- FAM50A (family with sequence similarity 50 member A)
- FBXO28 (F-box protein 28)
- FDFT1 (farnesyl-diphosphate farnesyltransferase 1)
- FHL2 (four and a half LIM domains 2)
- FOXI1 (forkhead box I1)
- GAS2 (growth arrest specific 2)
- GET1 (guided entry of tail-anchored proteins factor 1)
- GGCX (gamma-glutamyl carboxylase)
- GNPDA1 (glucosamine-6-phosphate deaminase 1)
- GUF1 (GTP binding elongation factor GUF1)
- HAVCR1 (hepatitis A virus cellular receptor 1)
- HFE (homeostatic iron regulator)
- HLA-DMA (major histocompatibility complex, class II, DM alpha)
- HLA-DRB4 (major histocompatibility complex, class II, DR beta 4)
- HNRNPA3P1 (heterogeneous nuclear ribonucleoprotein A3 pseudogene 1)
- HOXA11 (homeobox A11)
- IFNAR1 (interferon alpha and beta receptor subunit 1)
- IL1A (interleukin 1 alpha)
- IL4R (interleukin 4 receptor)
- JMJD6 (jumonji domain containing 6, arginine demethylase and lysine hydroxylase)
- JPT2 (Jupiter microtubule associated homolog 2)
- KDM3A (lysine demethylase 3A)
- KNG1 (kininogen 1)
- LAPTM4A (lysosomal protein transmembrane 4 alpha)
- LINC01565 (long independently transcribed non-coding RNA 1565)
- LPCAT4 (lysophosphatidylcholine acyltransferase 4)
- LYRM1 (LYR motif containing 1)
- MAPKAPK2 (MAPK activated protein kinase 2)
- MCF2L (MCF.2 cell line derived transforming sequence like)
- MPP3 (MAGUK p55 scaffold protein 3)
- MYL9 (myosin light chain 9)
- MYO1F (myosin IF)
- NUS1P3 (NUS1 pseudogene 3)
- NUSAP1 (nucleolar and spindle associated protein 1)
- OXA1L (OXA1L mitochondrial inner membrane insertase)
- PPP1R13B (protein phosphatase 1 regulatory subunit 13B)
- PRKAR1B (protein kinase cAMP-dependent type I regulatory subunit beta)
- PTGES (prostaglandin E synthase)
- PTPN1 (protein tyrosine phosphatase non-receptor type 1)
- PTPN13 (protein tyrosine phosphatase non-receptor type 13)
- RAC2 (Rac family small GTPase 2)
- RECK (reversion inducing cysteine rich protein with kazal motifs)
- RFX5 (regulatory factor X5)
- RGS2 (regulator of G protein signaling 2)
- RPAP1 (RNA polymerase II associated protein 1)
- SH3BP5 (SH3 domain binding protein 5)
- SMNDC1 (survival motor neuron domain containing 1)
- TMCO1 (transmembrane and coiled-coil domains 1)
- TP53BP1 (tumor protein p53 binding protein 1)
- TSKU (tsukushi, small leucine rich proteoglycan)
- TUBB6 (tubulin beta 6 class V)
- VCL (vinculin)
- XBP1 (X-box binding protein 1)
- ZNF783 (zinc finger protein 783)
- ZNF79 (zinc finger protein 79)
- ZNHIT2 (zinc finger HIT-type containing 2)
- ZNHIT6 (zinc finger HIT-type containing 6)
